Type 2 diabetes mellitus C0011860 mouse GSE2899 sample 279
Mus musculus, Enrichr library Disease Perturbations from GEO

Study: GSE2899
Set type: genes differentially expressed in disease samples or models against controls
Resource: http://www.ncbi.nlm.nih.gov/geo/

Up-regulated or higher (292):
Ptgis, Etfa, Art3, Aox1, Tapbp, GM19491, Cst3, Drc5, Map1lc3a, Clec3b, Dbi, G6pdx, Pabpc1, Ccl8, Nupr1, Fkbp1a, Myadm, Trp53inp2, Saa2, Tomm7, Acadm, Xdh, Mmp12, Ndufb5, Ugdh,
Igfbp6, Thbs1, Rpl8, Hbb-y, Gbp2b, Cpt1a, Mrfap1, Gpx2, Slc25a10, Sh3bgrl, Shisa5, Aldoart2, Anapc5, Ly6g6d, Nfe2l1, Cpd, Rps7, Zfp36l1, Bckdhb, Pira13, Bcap31, Axl, Acat2, Retn, Ifitm3,
Pcbp1, Tmem160, Rbbp7, Acly, Hal, Rabac1, Pdia3, Rragc, Tgtp1, Sorbs1, Calm3, Eif4ebp1, Psme2, Tubb5, Cab39l, Rps26, Ly6a, Ctsd, Pnrc1, C9orf72, Scp2, Ctdsp2, Serpina1c, Rbp1, Gbp2, Slc25a20,
Rps13, Gas1, Hspa5, Rps3a1, Suclg1, Psat1, Serpina1a, Ogn, Bnip3, Ephx2, Daxx, Clic4, Fxyd5, Timp3, Irs2, Ccdc80, Anxa3, Zfp125, Dnm1, Fkbp2, Hint1, Pawr, Htra1, Iigp1, Enpp2,
LOC100044627, Hsp90b1, Sar1a, Hmgn2-ps1, Ech1, Ifitm2, S100a10, Lats2, Col1a2, Tspo, Ccng2, Eif4a2, Sncg, Vmp1, Fzd4, Rps5, Sec31a, Atp1b3, Gstp1, Hadhb, Ccl21a, Btg1, Mt2, C3, Cxcl13,
Dpep1, Rnase4, Tagln, Zbtb25, Tspan12, Pirb, Ugt1a10, Fbln2, Spp1, Serpine2, Nap1l1, Crip1, Hmgcs1, Peg3, Dhrs7b, Myl9, Tubb6, Hp, Myl12b, Tmem176b, Rnf26, H2-T11-ps, Gsn, Prss23, Serpina1b,
Rock2, Aldh1a1, Bmyc, Mgst3, Man2a1, Tle3, Hbb-b2, Cap1, Serpina1e, Plp2, Tmem134, Cfhr4, Pgls, Cd164, Wwtr1, Col14a1, Acaa2, Pdha1, Loxl1, Add1, Pnp, Gpx3, Eno1b, Pck1, Morf4l1,
Lmna, Plac8, Sva, Ly6e, Ptx3, Carhsp1, S100a6, Nnat, Romo1, Mcam, Lipe, Pdk4, Utp20, Arxes2, Cp, Gabrr2, Slc3a2, H6pd, Ca6, Nucleolin, Chmp5, Sumo3, Cog6, Arg1, S100a4,
Ces1d, Pnpla2, Ces1g, Saa3, Fnta, Elob, Islr, Gabarapl1, Ifi27l2a, Fbn1, Tmed2, Tmsb10, Ldha, Cd1d1, Eln, Nedd4, Cd200, Gbp7, Ptp4a2, Laptm4a, Pcyox1, Ctla2a, Isoc1, Ccl2, Serpina3n,
Arln, Vti1b, Akap12, Mtch2, Gusb, Psmb8, Tuba1a, Rcn1, Samm50, Ubb, Crtap, Postn, Ywhab, Fstl1, Ccn2, Cidec, Net1, Upk3b, Cd1d2, Fn1, BC094435, Uba5, Lpin1, Lep, Fxyd2,
Lrrc59, Dnaaf10, Tgm2, Gbp3, Dap, Ermp1, Arf4, Prdx5, Gpd1, Gm10845, Marchf5, Slc66a2, Hsd17b4, Cavin1, Ddx39b, Tagln2, Col1a1, H2-T22, Ormdl3, Mgll, Arl6ip5, Cyp4v3, Tmco1, Lcn2, Isca1,
Hsp90aa1, Cct4, Fah, Cfh, Rac1, Actg2, Cyb5r3, Slc35b1, Acta2, Rps23, Plk3, Zfand6, Plin2, Adipor2, Tuba1b, Mlf2

Down-regulated or lower (308):
5430421N21RIK, AA408251, Aamp, Abcc3, Acadl, Actg1, Adcy7, Adgrg3, AF251705, Ager, Agtrap, AI314034, AI413582, AI506816, AI607873, Akap7, Akr1b8, Alas1, Alx3, Aopep, Ap1s1, Ap3s1, Ap5s1, Apoc1, Arfgap2,
Arhgap45, Ascl2, Atox1, Atp5c1-ps, Atp6v0e, Atp6v1a, B4galt3, Baiap2, Basp1, Bdkrb2, Bok, Bpifa2, Brox, Bud31, C1qb, C1qc, C4a, C78893, C79777, Ca3, Calm2, Camk2b, Ccl9, Ccr6, Cd4,
Cd52, Cd59a, Cd74, Cd81, Cd96, Cdc42, Cdh5, Cdkn2c, Cdo1, Cfd, Chpt1, Cib2, Ckap4, Clps, Cltc, Cmbl, Col15a1, Col4a2, Col6a3, Cox7c, Cryab, Csf2rb, Csrp2, Ctnnd1, Ctsh,
Ctsk, Ctsl, Ctss, Cyba, Cyp2e1, Ddit4, Dgcr6, Dhrsx, Dmpk, Dock2, Dpf2, Dtx1, Dusp1, Dynlt1a, Dyrk1b, Lbp, Eif1b, Elf4, Emp1, Epb41l2, Erlin1, Esd, Fabp4, Fcer2a, Fcgr2b,
Fli1, Flt3l, Fmr1, Fosb, Fscn1, Ftl1-ps2, Gaa, Gdi1, Gdnf, Get4, Gja1, Glns-ps1, Glul, GM19330, Gm2a, Gm7367, Gon4l, Gpr12, Gsto1, Gtpbp4, H2-Aa, H2-Q7, H2ac6, H2bc4, Hadh,
Hat1, Hdgfl1, Hfe, Hmox1, Hpcal1, Hspg2, Ier2, Igkv4-70, Iglv1, Il10rb, Il9r, Immt, Inca1, Ing1, Irf2bp1, Itch, Itga7, Itm2b, Itpk1, Kif22, Krtap9-1, Lamp1, Laptm5, Lat, Ldb2,
Lgals3, Lgmn, Llgl1, Lmo4, LOC100505009, LOC674800, Lrg1, Ly9, Lyz2, Mbd3, Mcoln2, Mcrip1, Mef2d, Mest, Mfge8, Mgp, Mgst1, Mir686, Mis18bp1, Msx3, Mup2, Mycbp2, Myh9, Mylk, Mypop,
Naxe, Ncor2, Ncs1, Ndufa8, Ndufb3, Ndufs5, Nelfa, Nfs1, Nherf1, Nkx3-1, Nr1h2, Ear2, Nudt4, Or2h1b, Orm2, Pcolce, Pdlim1, Plac9, Plat, Plekhb2, Plin4, Plppr2, Pml, Rbp4, Ppa1,
Ppic, Ppp1r18, Ppp2r1a, Ppp2r5a, Ppp6r3, Ppt2, Prdx1, Prdx3, Prss29, Psma6, Psmb3, Ptcd2, Pttg1, Pwp1, Rab3d, Rab8a, Rasal1, Rbms2, Reep5, Rere, Rgcc, Cck, Rpl13, Rpl19, Rpl28,
Rps11, Rps24, Rrp9, Rsl24d1, Rtn4, Rxrb, S100a8, Scn1b, Scoc, Sct, Sdhaf1, Selplg, Sema6b, Sla, Septin9, Serpina3g, Serpinb6a, Serpinh1, Sft2d1, Sgk1, Sh2d2a, Sh3bp1, Six2, Slc1a5, Mup1,
Slc25a45, Slc48a1, Slc66a3, Slc6a6, Snhg6, Snta1, Snx9, Sod3, Sox13, Sox15, Spg21, Sprr1b, Sprr2b, Sprr2e, Sprr2i, Sqstm1, Srebf1, Srgn, St3gal3, Stmp1, Stt3b, Sypl1, Syt3, Tagln3, Tango2,
Me1, Tfcp2, Tff1, Tln1, Tmem205, Tnfsf12, Tnpo3, Tomm34, Traf2, Trim11, Trmt1, Tro, Tsc22d1, Tshb, Tssc4, Tuba3b, Tubg1, Tusc2, Txnl4a, Tyrobp, U90926, Ube2l3, Upp2, Uqcrq, Vmn2r26,
Vps51, Wbp1, Wfdc21, Wfs1, Ybx1, Zbed3, Zc3h3, Zfp292
